Organism: Homo sapiens
Source: Harmonizome dataset LINCS L1000 CMAP CRISPR Knockout Consensus Signatures
Set type: gene perturbation
Association: gene-gene associations by differential expression of gene A following perturbation of gene B
Measurement: gene expression by L1000 assay

Increased expression (249):
HSPA1A, TFF1, MX1, IFI27, IFIT3, GATA6, LSM5, IFI44, IFI6, IFIT1, IGFBP5, RARRES1, SERPINB1, LXN, CDKN1A, SCGB1D2, PCNA, PHLDA1, PDZK1IP1, ASS1, PDZK1, PTK2, RSAD2, KLK6, ZDHHC6,
TAOK3, SULT1C2, SCGB2A2, KLK10, IFI44L, SERPINB2, CEACAM1, NT5E, RNF128, USP6NL, S100P, OAS3, TNFSF10, LGALS4, LGALS3, SLC30A1, TRIM22, PLSCR1, CANX, AREG, EGR3, HERC6, TFF3, CRYBG1, GREB1,
SMAD3, PLIN2, RTCA, ISG15, EIF1AY, KRT23, GATM, FXYD3, CHST15, MXI1, OAS2, KANK1, H2AC6, F2RL1, CDH1, GALC, TIMM9, SH3YL1, GUCY2C, NCK1, RPS27L, ADGRG2, HSPB8, RBM34, PLAAT3,
SFRP1, DDX60, CA2, FGF13, SNX10, CRISP3, CA12, BASP1, PDCD4, DAAM1, SLC19A2, IL1RN, CCNG2, CHN2, CITED2, PAK1, XBP1, IFIT5, MYOF, IFI16, JAG1, VEGFA, GBP2, SERINC5, TMED5,
DUSP5, AIM2, AMH, PPARG, CLIP1, GAB2, PELI1, DAXX, COL15A1, SPRR2B, MT1H, STC1, HSPA6, TM4SF4, HERC5, ADM, RAB11FIP1, CXCL3, ABLIM1, CDK17, FYN, PLK2, TES, MYRF, SAMD9,
RIGI, TGFA, ARFGEF2, TBC1D9, GALNT12, OAS1, CYRIA, FEM1C, TTC39A, REG1A, TCN1, OASL, FBXL5, SPRR3, ZMAT3, FABP4, RPL36, ARHGEF3, PCSK5, AGTR1, AVL9, SEL1L, LGALS3BP, BIK, RABGGTB,
CEACAM5, DUOX2, GRB7, TXN, VPS28, OCRL, SPINK1, HILPDA, NCOA3, RBM47, TDRD7, PKP2, ISG20, H2BC5, CSTA, TACSTD2, ATP6V1G1, LAMA3, FA2H, GNS, ATP8B4, TM4SF1, ZBTB18, ACSL1, RASSF2,
EAF2, TAX1BP1, SMS, VDAC1, CPE, RGS5, TPBG, ZFC3H1, SLC16A4, DMAC2L, RAPGEF2, FKBP4, OGA, NUDT4, CRCT1, JAK2, STOM, HSPA5, SYNM, ADIRF, PLOD2, MT1X, HTATIP2, UBE2L6, KLK7,
SUCO, KBTBD11, CFD, CHSY1, ARID4A, CLDND1, TLE4, CLIC5, CRYAB, GCNT3, GSTO1, PMAIP1, GDF15, CXCL11, CDC50A, CREB3L2, SLC2A10, CTBS, DCPH1, CTSG, AOC1, SLC24A3, PAPSS2, RPS17, CSGALNACT1,
NPAS2, RHCG, CAMK2N1, MCFD2, PTPRN2, ATF3, CDKN1B, ARID4B, COL5A2, HK2, VPS4B, DNAJB9, NMRK1, IFIT2, LY96, CD55, SLC35A3, MX2, BAMBI, SMPDL3A, UBE2B, TMPRSS11D, MALL, ATP5PD

Decreased expression (249):
GNAS, MAGEA3, GAPDH, PRMT1, MLF1, NNMT, PEG10, MAGEA12, LIMCH1, KRT7, FASN, SYNGR3, H2AX, GARS1, AURKB, MOXD1, AUTS2, ZW10, CD320, ID1, MSX1, UCHL1, NXN, ASPN, ELN,
UBE2S, RGS3, SLIT2, IFRD2, EXPH5, DCPS, TIMP3, PMM2, TAGLN2, CACNA2D2, PENK, GUCY1A1, SLC37A4, CCNB1, HEY1, CS, DDX39A, PRPS1, TUBB2A, IL13RA2, PON3, BUD23, FOXG1, ODC1, POLR2L,
PRAME, SMAD7, LGALS1, BGN, LAPTM4B, VPS51, FUS, PAFAH1B3, CHKB, KCNS3, SFTPD, POLR2E, ATP6V0E2, DENND2B, FCN3, ELP5, SLC25A6, LTBP2, WFDC2, POLR2I, TAF15, KDELR1, IGFBP2, HAMP, EMP3,
BAD, GPI, FPGS, CCDC86, KIF1A, HMGB3, FOLR1, TUBB4B, SFTPA2, ISOC2, MRPS12, UBE2E3, CD81, CHI3L1, SFTPB, SORBS3, SOHLH2, TRIM28, HAT1, NAP1L4, SRM, STUB1, NVL, SDC2, UQCRFS1,
PPP1CA, MRPL12, SCGB1A1, GNB2, NT5DC2, RGS16, TMEM231, GNA11, NFIC, TNNC1, QPCT, LTBP4, SLC25A1, GPM6B, EMP2, CDC42, CAPZB, CAD, NR2F6, G6PD, NOC2L, GLOD4, ITGBL1, NRN1, TARDBP,
CDK11A, MAEA, AK1, MAGEA1, CD34, PRPF8, KCNN2, CCDC85B, ALDOA, PTGES2, CYP4B1, COMP, MLF2, RNH1, NSMF, TPI1, PIK3R1, BIRC5, MXRA7, ADSL, TOMM40, FBLN5, AP2M1, PPP1R14B, S100A2,
RIC8A, PDGFRL, SF3B2, TPST1, FAM171A1, CROCCP2, ACP2, HRAS, CDH2, TMEM187, AXL, DLX2, MTCH2, PLS3, DKC1, PDAP1, PGD, UQCRC1, LRP5, ABCA3, RAPSN, HLA-DQA1, CNNM3, SLC6A8, KLHDC3,
FOXM1, ISLR, PSRC1, BANF1, SPON1, OBSL1, SGTA, UBE2M, FTH1, MMP11, SSRP1, AHCY, SNRNP40, POMZP3, LRRC15, PCOLCE, MBOAT7, DDX56, AAMP, EPHB4, EIF3K, PDGFRA, SRRT, RER1, MRPS2,
LSS, CHERP, FBL, SIGIRR, ENO1, ABHD17A, MREG, CENPBD2P, NDUFV1, HNRNPA0, CCDC28B, MAGED1, TMEM204, RGS1, LRBA, AKR1C2, MFAP2, OIP5, CHST2, CLUH, CASD1, GPM6A, SOSTDC1, INA, TNS3,
PAX6, STRAP, TRIP13, NUAK1, CAPNS1, SPARC, ACTL6A, TACC3, PPP2R1A, DEXI, TBCD, CSNK1E, HLA-DPA1, TIMM13, EIF4H, CDK5RAP1, AP2S1, STARD7, NDUFA9, ZNF331, DNMT3B, USP11, PMF1, LUM

Set: FFAR1
free fatty acid receptor 1. This gene encodes a member of the GP40 family of G protein-coupled receptors that are clustered together on chromosome 19. The encoded protein is a receptor for medium and long chain free fatty acids and may be involved in the metabolic regulation of insulin secretion. Polymorphisms in this gene may be associated with type 2 diabetes. [provided by RefSeq, Apr 2009] (NCBI Entrez Gene Database, 2864)
Link: https://ncbi.nlm.nih.gov/gene/2864
